Gene set: Alzheimer's disease DOID-10652 human GSE36980 sample 522
Species: Homo sapiens
Database: Enrichr library Disease Perturbations from GEO
Study: GSE36980
Set type: genes differentially expressed in disease samples or models against controls
Resource: http://www.ncbi.nlm.nih.gov/geo/

Up-regulated or higher (301):
C4A, SNORD115-13, MS4A7, INPP5D, PLTP, MS4A6A, CYBRD1, TTF2, SNORD115-15, SNORD115-7, SYT2, SNORD115-33, SEMA3A, ID3, HLA-DMB, SLC44A2, ART3, H1-5, ARMC3, GPR146, GM2A, SNORD116-16, CCDC190, SNORD115-10, SNORA37,
CDH23, SNORA20, EFHB, CXCL16, CD34, MIR101-2, RNASE2CP, GSTT1, ZFP36L2, FGL2, TCN2, POLR2J3, ITGA2, HLA-DRB3, FSHR, HPSE2, ABCC9, TRIM64B, WHR1, SLC26A2, ARAP3, AZGP1, CPSF1, KRTCAP2, PTGR1,
CFAP47, ITGA6, BRIP1, ADAM28, H2AC21, TPK1, AP1G2, ALDH2, SNORD115-22, CPXCR1, SPX, DNALI1, DDR1, TMT1A, MIR148B, AHNAK, RRAS, LINC00173, SCIN, FRRS1, EMP2, RNF144B, SNORD115-44, GGTA1P, HLA-DQA1,
MPZL2, IGHD, SNORD109A, RGR, SLC25A18, CXCL12, TMEM176B, CFAP91, SNORD115-17, SNORA4, NPC2, CFAP126, AEBP1, PI16, CLEC4E, LOC100127972, COX6C, SNHG28, SFRP2, SNORD115-20, SNORD115-23, H2AC8, APOBEC3B, FAHD2A, STC1,
PVALB, PIK3IP1, AGT, ADGRE1, LINC00158, SNORD115-3, PFKFB2, SNORD115-36, HSPB8, CD37, CD109, PHGDH, PLSCR4, F13A1, PLEKHM2, MIR31, SLC18B1, ITM2A, AHCYL1, HLA-DRB4, LOC100996333, H2BC8, GSTM2, ACSBG1, SLC47A1,
RPPH1, ARRDC4, SLC9C2, CFAP276, AQP1, HLA-DPB1, TJP2, WDR49, CD74, FAXDC2, GFOD3P, CXCL9, HLA-DMA, SLC5A11, MUC20, IGSF6, PRODH, HLA-DOB, OR7E13P, CIRBP, FGF1, ALDOC, SNORA80E, SLC16A1, SNORD115-8,
A2ML1, SNORD45A, H1-4, ITPKB, SLC2A1, OLR1, SNORD115-34, TMEM123, GABRG1, RPS28, PRDX6, GMPR, OR4F29, GASK1B, SNORD115-42, BBS1, CHDH, TF, FXYD1, H2AC17, SNORD115-25, PLXNB1, CX3CR1, IL11RA, POLR2J4,
HLA-DRB1, SNRPN, PCDHB4, TXNIP, SNORD115-32, ZNF487, PAQR6, GOLGA8A, MIR31HG, HAMP, OVOS2P, SNORD115-6, SNORA68, OCLN, LYZ, ABCG2, GJA1, GFAP, TPTE2, SNORA74A, ST8SIA6, MIRLET7F1, TMEM176A, PER3, TLR8,
RFX4, HSD17B6, SNORD115-14, ROS1, H1-2, MS4A4A, SNORD115-43, IL13RA1, SNORD115-9, SLC5A6, RNU11, SNORD115-41, ATP6V1C2, CD84, GALNT15, H2BC7, RPEL1, SNORD57, LCE1B, TMEM144, PADI2, PLAC8, EFEMP1, RNU5A-1, RNU5E-1,
GSTM5, ADHFE1, AS3MT, TLR5, DEPP1, LOC283588, ITGB4, TRPM3, ASCL1, MPEG1, RNASE1, APLNR, SLC14A1, GPR183, SLCO2B1, SNX29P2, SNORD115-1, HLA-DRA, SNORD41, LY75-CD302, SNORD105, UPK3BL1, MIR34A, EVI2B, EPHX1,
MIR103A1, CTSH, KCNJ16, TLR7, MFAP5, SLC38A3, ADIRF, APOLD1, LPCAT2, SNORA75, SLC16A9, PLAT, SELENBP1, HLA-DPA1, IL18, SCN4B, PLEKHB1, ENTREP1, GDPD2, ITGB3BP, PLCD3, SNORA21, TAX1BP3, PTCH1, SSPN,
CYP4F11, SNORD115-21, DEFB105A, RAMP2, SNORA54, CXCR4, SNORA3A, VWF, SNORA14A, ZNF385A, METTL24, POSTN, NAAA, RNASE6, SLCO2A1, SNORD64, CDRT4, CAV1, SNORA62, PHYHD1, ADGRA3, GRAMD2B, SNORD115-19, A2M, VWA3A,
FIBIN

Down-regulated or lower (299):
PTPRR, LRRD1, GEN1, SNORD42A, DIO2, ARHGAP18, TMEM272, CACNA2D1, ATP6V1H, HECTD2, RGS8, CD24, DDX10, GDA, PID1, PSPH, B3GNT2, LOC440896, SEMA3D, ANKRD6, SELE, BDNF, CABCOCO1, PLPPR5, SPHKAP,
SMPX, NMRK1, TAC1, CORO1A, LRRC2, LINGO1, SNORD116-21, PRKCD, KCNJ6, KLK7, PPP4R4, ZNF215, GLRA2, MYH11, HSP90AA4P, SVOP, ZDHHC14, ENC1, OR14I1, WNT10B, PCDH8, CA12, IL12RB2, NEDD4L, VEGFA,
PCDH18, LAMP5, IL13RA2, GULP1, SYT5, ACTN2, SCG2, LOC100130927, GNG2, ORAI2, HOMER1, RAET1L, SMN2, CAMK2D, RNU4-1, AKAP5, PTPN3, SNORD49A, KCNJ13, SLC30A3, KIRREL3, PDE2A, SLC17A6, HSPH1, PPEF1,
TAFA1, SST, ST6GALNAC5, NNAT, NEUROD6, SNORD56B, CALB1, PNOC, HDIP1, HBB, DAW1, SPRED1, CACNG4, CDR1, PTGS2, FABP3, PLPPR4, MIR517C, EFNB3, SERPIND1, RCN1, C6orf141, TTPAL, AQP9, HPCA,
ZNF252P, RASAL1, KLHL2, SERPINF1, RAB27B, TTC6, SERF1A, SLC13A4, CA10, LOC1720, SYNJ2, PWWP3B, CNST, DIAPH2, EPCAM, NEK5, PLCD4, TRUB1, PALMD, FBXL21P, OGN, FREM3, CDH13, TTYH3, HBA1,
EEIG2, SNORD74, MGP, ISLR2, SAMD9, RAB3B, NPTXR, CMAS, MUC15, MSL3B, LOC642947, FHIP1A, CERS3, BLOC1S2, ERC2-IT1, GSTT2B, HSP90AA2P, PRSS35, PTPRO, CNDP1, PDYN, ANKRD7, CDH9, CNIH2, ITGB3,
FNDC9, DNAJC12, TCEAL5, ENSA, TMEFF2, GPR52, C4orf50, PTGFR, KLRC3, VTRNA1-1, ZNF749, SLC2A13, TMTC1, DOC2A, KCNK1, EHD3, PGA3, PGAP1, INHBA, IFI44, NAIP, GABRA5, MIR181A2, ZFP69B, SNAI2,
CD52, SNORA71B, CNTN3, PLA2G10, AOPEP, HTR2A, SYN2, STUM, AP1S1, FER1L6, TOM1L1, FJX1, TAS2R43, HSP90AA6P, RNU4-2, CDK5, SLC10A5, ZC3H8, DRC11, NPTX2, SERTAD4BP, HSP90AA5P, SLC6A13, MET, NRN1,
NT5DC3, IFI44L, AJAP1, RAI14, CYP1A1, ARHGAP6, MMP8, DNAJB5, STEAP4, NRSN1, GGCT, USP8, CA1, LINGO2, SNORD113-4, RASGRP1, GABRA3, FRMPD2B, ZCCHC17, SPIC, CLEC5A, CCBE1, C1QL3, ETS2, STEAP1,
GABRQ, MIR95, SYT13, REP15, CYP1B1, HBD, SNORD114-2, SUPT20HL2, NPY5R, FABP7, RAB15, NECAB2, KLHL4, CFAP44, ANGPT2, CROT, PCSK1, KCNMB2, MIR9-2HG, STRIP2, C3orf80, STYK1, DSG2, ACKR1, SNORD114-6,
WIF1, SLN, IGSF9B, VLDLR, MAL2, MAN1A1, NEUROD1, IL34, KCTD4, PCDHB8, MAS1, CBLN4, VGF, SLC7A14, LIPG, DBF4, TMEM244, PRG4, GLRA3, LOC157740, MYRFL, ZCCHC12, GRIN2B, HS3ST2, CLXN,
IL18RAP, ACTG2, KLRC4-KLRK1, MMP3, C2orf66, IGSF10, TOX3, GYPB, PI15, ERAP2, SEZ6, SCN3B, SLC5A5, CYTOR, PGRMC1, GLP2R, ANKRD30A, SNORD113-3, CRHBP, LONRF2, PDK3, MMD, TXNDC9, LIPH
